Organism: Rattus norvegicus
Source: Enrichr library DrugMatrix
Set type: genes differentially expressed in rat or human cells and tissues after a compound
Resource: https://ntp.niehs.nih.gov/drugmatrix/

Up-regulated or higher (319):
Pyroxd2, Clk4, Dcn, Mccc1, Stmn1, Inmt, Dennd5a, Cp, Eps8, Tuba1b, Epb41l5, Slc38a2, Tsen34, Odc1, Psmb3, Cox7b, Sdcbp, Herpud1, Acadl, Ddc, Nrep, Sub1, Ahcy, Glul, Plpbp,
Pfdn1, Vmp1, Hspe1, Etnk1, Slc4a4, Akap12, Fth1, Smad4, Akr1b1, Npm1, Ppm1a, Snrpb, Perp, Ndrg1, Lsm14a, HIAT1, Calb1, Rps10, Kgd4, Mrpl9, Arid1b, Ssr2, Eif4a1, Tnfrsf12a, Gadd45a,
Rpl12, Washc3, Oser1, Dusp7, Dnmbp, Tbca, Bckdhb, Scd2, Pfdn5, Atp1b1, Uqcrc2, Slc25a4, Dstn, Ivns1abp, Lamp2, C5h1orf210, Mgst1, Rpl32, Rps17, Srsf5, Ndel1, Mgp, Higd2a, Bsg, Rpsa,
Zfand6, Pgrmc1, Canx, Maged2, Timm10, Gdi2, Ube2b, Gpx3, Prdx4, Sertad1, Nat8f3, Cdh1, Ppp1ca, LOC690109, Comt, Eif5, Slc25a33, Chka, Cpeb4, Gstp1, Defb1, Echs1, Hnrnpk, Tubb4b, Hspbap1,
Ube2e2, Hmgn1, Rps15, Gal, Rps11, Selenof, Mrpl15, Tnfsf12, Golga7, Ppp2ca, Cib1, Ddx27, Spred2, Naxd, Rps20, Cmbl, Ndufb8, Cstb, Tmem252, Cbr4, Nherf1, Cycs, P4hb, Laptm4b, Hnrnpa1,
Cpa3, Psma1, Top1, Atp5mc1, Tceal9, Itprid2, Psmb10, Dnpep, Hprt1, Mrpl43, Cubn, Picalm, Rnf181, Mrps7, Fads1, Khk, Selenop, Emc3, Furin, Diaph1, Sec23b, Bcap31, Acaa1b, Pnrc2, Babam2,
Skic8, Phb2, Rbp1, Psma6, Auh, Cth, Ctsl, Pnrc1, Rab11a, Ephx2, Rapgef5, Hmox1, Prdx1, Selenow, Bzw1, Ptcd3, Tgoln2, Cd63, Acsm2, Rbm39, Snx5, Acta2, Ccn2, Armcx3, Rab5if,
Dhtkd1, Idh3g, Rpl39, Ctsf, Tmem14c, Vps29, Med21, Pdcd2, Use1, Tagln2, Chmp5, Ppp1cb, Ubl3, Nfe2l2, Lmf2, Cyp4a8, Gstm1, Gsta3, Cltc, Trir, Nnt, Rpl10, Ammecr1l, Crem, Chd1l, Acsl4,
Depp1, Lama1, Nedd4l, Sft2d1, Anxa1, Rin2, Ca14, Cxcl11, Impact, Atp1b3, Klf9, Ywhah, Tspan8, Klk1b3, Trak1, Acadm, Cndp1, Nubp1, Ctla2a, Dram2, Hexa, Grpel1, Pef1, Csrp1, Rbis,
S100a4, C17h6orf62-ps1, Hopx, Fkbp5, Fbln5, Glyatl2, Atp5pb, Folr1, Tsc22d3, Gstt3, Acaa2, Mat2b, Slc30a9, Fhl1, Ackr3, Plat, Ankrd37, Rbbp7, Lgals3, Mrpl32, Arl6ip5, Ubr5, Rpl10a, Hmga2, Dab2ip,
Adora3, Ldhal1, G3bp2, Atf3, Cxcl10, C1h19orf48, Hspa8, Tsku, Slc37a4, Rps19, Arf5, Resf1, Uxt, Arf4, Fgf9, Tmed2, Plekhb2, Hnrnpf, Napa, Vegfa, Per1, Dnaja2, Eif2s1, Wbp2, Rho,
Mpc1, Rpl6, Psmb7, Acsl3, Apoe, Cldn3, Ncbp1, Etf1, Myh9, Dusp11, Pnpla2, Ugdh, Minpp1, Rhoc, Btf3, Pmpca, S100a16, H1f0, Cert1, Rps6, Cdo1, Igfbp3, Fbxw11, Tpm4, Tbce,
Ankrd13c, Gda, Tns1, Psph, Zfp354a, Mmp11, Sec11a, Mrps33, Rnf5, Col4a5, Spag9, LOC120101643, Dpp7, Slc22a1, Cnn3, Mgmt, Hadh, Timm13

Down-regulated or lower (281):
Aadat, Abhd14b, Acp5, Acss2, Acy1, Acyp1, Adprs, Agpat1, Akap17a, Akr1a1, Akr7a3, Aldh6a1, Amfr, Anapc5, Apcs, Apoo, Araf, Arhgap21, Arhgef18, Arid2, Arl2bp, Aspa, Atp5f1a, Atp5f1c, Atp5mf,
Atp5po, Atp6ap2, Atp6v1c1, Bach1, Banf1, Bkgd, Bri3, C1qbp, Camk2n1, Cbx6, Cd74, Cdipt, Cela1, Chpt1, Chst10, Churc1, Ciapin1, Cisd1, Cisd3, Clta, Cmtr1, Cnpy3, Coa5, Commd9, Cops9,
Copz1, Coq7, Cotl1, Cox19, Cox5a, Crat, Crtap, Cryab, Cuta, Cxcl12, Cxxc5, Cyp2e1, Dalrd3, Dao, Ddit4l, Degs1, Dhrs1, Dhrs11, Dio1, Dpp4, Dusp3, Echdc2, Eef1g, Ehd1, Eif4g2,
Epcam, Erp29, Esd, Espn, Etfb, Ethe1, Faap24, Fam20c, Fbp1, Fbxo9, Fkbp1a, Flna, Fmo1, Fuca1, Fuom, Fxyd2, G0s2, G6pc1, Gabarap, Galnt2, Gbe1, Glod5, Gnb1, Grhpr, Grn,
Gspt1, Gsta2, Hbs1l, Hk1, Hmgb1, Hnrnpm, Ibsp, Id2, Id3, Ilk, Immt, Ints13, Ip6k1, Itm2c, Jtb, Kctd6, Kmo, Kmt2b, Krt7, L3hypdh, Lamb1, Lamp1, Lamtor1, Lamtor4, Ldhb,
Ldhd, LOC100910973, LOC103690178, LOC302085, Lrp2, Lrpap1, Lyz2, Maf, Manba, Mavs, Mcrip2, Mdh1, Mesd, Mgat3, Micos10, Miga2, Mrfap1, Mrpl17, Mrpl18, Mrpl28, Mrps16, Mrps24, Mrps25, Msantd4, Mtarc2,
Nap1l4, Ncln, Ndufa3, Ndufa5, Ndufaf8, Ndufb5, Ndufb7, Ndufs7, Nid2, Nit1, Nme2, Nme3, Nr1h4, Nr2f2, Nudt4, Osgin1, Ostf1, Pabir1, Pacc1, Parp16, Pccb, Pck1, Pcolce, Pdgfa, Pecr,
Pgam1, Pgk1, Phldb1, Pkig, Pklr, Plac8, Plau, Popdc2, Ppp1r1a, Ppp2cb, Prelid1, Prodh2, Prpf3, Prph, Psma4, Psmd2, Psme1, Ptgds, Pth2r, PTHR1, Pts, Pttg1ip, Puf60, Pxmp2, Ran,
Rap1gap, Rbpms2, Retsat, RGD1564906, Rida, Rnf130, Rpl29, Rps3a, Rps8, Rraga, S100a1, Samm50, Sdc2, Sdhb, Sdhd, Sephs2, Septin4, Sert1, Sf3b2, Sgta, Slc16a1, Slc17a5, Slc19a1, Slc22a12, Slc22a18,
Slc22a2, Slc25a10, Slc25a25, Slc29a3, Slc3a1, Slc45a3, Slc6a18, Slc7a12, Smad5, Smpd1, Snw1, Snx3, Sod1, Sostdc1, Sparc, Spcs3, Spns1, Spp2, Sptbn1, Src, Srrm2, Stradb, Sult1c2a, Sumo3, Swi5,
Sypl1, Tacr1, Taldo1, Tardbp, Tff3, Tgm2, Thada, Thap3, Timm21, Tmem183a, Tmem256, Tmem50b, Tmlhe, Tnip1, Txn1, Ube2z, Ufsp2, Umod, Upb1, Uqcrh, Urod, Vdac2, Vdac3, Wdr11, Wdr12,
Wdr13, Wdr83os, Wsb2, Ybx1, Ythdf1, Zfp36l1

Gene list: Sulfinpyrazone-269 mg/kg in CMC-Rat-Kidney-5d
